Organism: Homo sapiens
Source: Enrichr library LINCS L1000 Chem Pert
Set type: genes differentially expressed after treatment with a drug or compound
Resource: https://clue.io/

Up-regulated or higher (38):
ABI2, ADGRG1, ADH5, AMZ2, ARFIP1, ARID5B, ARL6IP4, ATP2B1, ATP5MG, BTBD2, BUB1, C11orf71, C2orf68, CALM1, CASKIN2, CCT8L2, CCZ1, CIB2, CNOT8, COPZ2, CYP1A2, CYTH1, DNAH3, EPS15, GLP2R,
GNL3L, HEMK1, HNF1A, HNRNPH2, IL16, LAP3, LGI1, MAP7D1, NPHP4, PCM1, PRCP, RIPOR1, TRIM13

Down-regulated or lower (33):
- ADAMTS7 (ADAM metallopeptidase with thrombospondin type 1 motif 7)
- ADCK2 (aarF domain containing kinase 2)
- AFF1 (ALF transcription elongation factor 1)
- AKR1B1 (aldo-keto reductase family 1 member B)
- ALX3 (ALX homeobox 3)
- AOX1 (aldehyde oxidase 1)
- AQP1 (aquaporin 1 (Colton blood group))
- ATP2B3 (ATPase plasma membrane Ca2+ transporting 3)
- C6orf62 (chromosome 6 open reading frame 62)
- CA4 (carbonic anhydrase 4)
- CALU (calumenin)
- CALY (calcyon neuron specific vesicular protein)
- CARMIL1 (capping protein regulator and myosin 1 linker 1)
- CASP1 (caspase 1)
- CCHCR1 (coiled-coil alpha-helical rod protein 1)
- CCL25 (C-C motif chemokine ligand 25)
- CPOX (coproporphyrinogen oxidase)
- CXCL9 (C-X-C motif chemokine ligand 9)
- DLEC1 (DLEC1 cilia and flagella associated protein)
- FAM149B1 (family with sequence similarity 149 member B1)
- FAM153A (family with sequence similarity 153 member A)
- GYG2 (glycogenin 2)
- H2BC8 (H2B clustered histone 8)
- HDAC6 (histone deacetylase 6)
- HOMER2 (homer scaffold protein 2)
- IGFBP6 (insulin like growth factor binding protein 6)
- ITGA2B (integrin subunit alpha 2b)
- KLHL26 (kelch like family member 26)
- MPP3 (MAGUK p55 scaffold protein 3)
- NR3C1 (nuclear receptor subfamily 3 group C member 1)
- SYK (spleen associated tyrosine kinase)
- XBP1 (X-box binding protein 1)
- ZKSCAN4 (zinc finger with KRAB and SCAN domains 4)

Gene set: CPC006 HCC515 6H-thalidomide-10.0
